# LJP006 LNCAP 24H-BI-2536-0.37

Organism: Homo sapiens
Source: Enrichr library LINCS L1000 Chem Pert
Set type: genes differentially expressed after treatment with a drug or compound
Resource: https://clue.io/

Up-regulated or higher (68):
- COL4A5 (collagen type IV alpha 5 chain)
- MAP4K4 (mitogen-activated protein kinase kinase kinase kinase 4)
- DMXL2 (Dmx like 2)
- H1-2 (H1.2 linker histone, cluster member)
- H2AC6 (H2A clustered histone 6)
- ENC1 (ectodermal-neural cortex 1)
- CCK (cholecystokinin)
- NPTX2 (neuronal pentraxin 2)
- TCEAL2 (transcription elongation factor A like 2)
- SERPINA1 (serpin family A member 1)
- SELENOP (selenoprotein P)
- GRIA2 (glutamate ionotropic receptor AMPA type subunit 2)
- SLC14A1 (solute carrier family 14 member 1 (Kidd blood group))
- H2BC12L (H2B clustered histone 12 like)
- CYTL1 (cytokine like 1)
- H2BC4 (H2B clustered histone 4)
- RELB (RELB proto-oncogene, NF-kB subunit)
- KLK5 (kallikrein related peptidase 5)
- ZDHHC11 (zDHHC palmitoyltransferase 11)
- NSG1 (neuronal vesicle trafficking associated 1)
- CA2 (carbonic anhydrase 2)
- SERPINI1 (serpin family I member 1)
- ENPP2 (ectonucleotide pyrophosphatase/phosphodiesterase 2)
- IFT57 (intraflagellar transport 57)
- XK (X-linked Kx blood group antigen, Kell and VPS13A binding protein)
- AURKA (aurora kinase A)
- SERPINA5 (serpin family A member 5)
- LYPD1 (LY6/PLAUR domain containing 1)
- AMDHD2 (amidohydrolase domain containing 2)
- GADD45B (growth arrest and DNA damage inducible beta)
- TENT5A (terminal nucleotidyltransferase 5A)
- TDRD7 (tudor domain containing 7)
- CLIC3 (CLIC family member 3)
- IFI27 (interferon alpha inducible protein 27)
- SH3BGRL (SH3 domain binding glutamate rich protein like)
- SORL1 (sortilin related receptor 1)
- H2BC6 (H2B clustered histone 6)
- MSLN (mesothelin)
- SCG5 (secretogranin V)
- CTSB (cathepsin B)
- CDC20 (cell division cycle 20)
- H2BC5 (H2B clustered histone 5)
- TTC3 (tetratricopeptide repeat domain 3)
- GMPR (guanosine monophosphate reductase)
- SLPI (secretory leukocyte peptidase inhibitor)
- CITED2 (Cbp/p300 interacting transactivator with ED-rich tail 2)
- FAS (Fas cell surface death receptor)
- NELL2 (neural EGFL like 2)
- BNIP3L (BCL2 interacting protein 3 like)
- H3C10 (H3 clustered histone 10)
- JCHAIN (joining chain of multimeric IgA and IgM)
- PON2 (paraoxonase 2)
- SAT1 (spermidine/spermine N1-acetyltransferase 1)
- H2BC8 (H2B clustered histone 8)
- AOC1 (amine oxidase copper containing 1)
- PDGFC (platelet derived growth factor C)
- BIK (BCL2 interacting killer)
- LEFTY1 (left-right determination factor 1)
- H2BC21 (H2B clustered histone 21)
- SATB1 (SATB homeobox 1)
- DHRS2 (dehydrogenase/reductase 2)
- FOLR1 (folate receptor alpha)
- EIF1AY (eukaryotic translation initiation factor 1A Y-linked)
- SLC2A3 (solute carrier family 2 member 3)
- H2BC7 (H2B clustered histone 7)
- TLE1 (TLE family member 1, transcriptional corepressor)
- PINK1 (PTEN induced kinase 1)
- TIMP1 (TIMP metallopeptidase inhibitor 1)

Down-regulated or lower (83):
- CCL19 (C-C motif chemokine ligand 19)
- NETO2 (neuropilin and tolloid like 2)
- IL17RB (interleukin 17 receptor B)
- TSC22D3 (TSC22 domain family member 3)
- LPL (lipoprotein lipase)
- ALDH3A1 (aldehyde dehydrogenase 3 family member A1)
- ECHDC3 (enoyl-CoA hydratase domain containing 3)
- FABP4 (fatty acid binding protein 4)
- LEPR (leptin receptor)
- GREM1 (gremlin 1, DAN family BMP antagonist)
- TWIST1 (twist family bHLH transcription factor 1)
- ICAM3 (intercellular adhesion molecule 3)
- TNS1 (tensin 1)
- PCLAF (PCNA clamp associated factor)
- ADH1B (alcohol dehydrogenase 1B (class I), beta polypeptide)
- SCRN1 (secernin 1)
- SPDEF (SAM pointed domain containing ETS transcription factor)
- MAF (MAF bZIP transcription factor)
- MGP (matrix Gla protein)
- HOXC10 (homeobox C10)
- RPL39L (ribosomal protein L39 like)
- KLF4 (KLF transcription factor 4)
- VEGFA (vascular endothelial growth factor A)
- MTHFD1 (methylenetetrahydrofolate dehydrogenase, cyclohydrolase and formyltetrahydrofolate synthetase 1)
- FBLN1 (fibulin 1)
- IGHM (immunoglobulin heavy constant mu)
- CXCL12 (C-X-C motif chemokine ligand 12)
- TFAP2B (transcription factor AP-2 beta)
- PCOLCE (procollagen C-endopeptidase enhancer)
- FHL1 (four and a half LIM domains 1)
- IGFBP6 (insulin like growth factor binding protein 6)
- TNC (tenascin C)
- SYNM (synemin)
- PYCR1 (pyrroline-5-carboxylate reductase 1)
- CYP4B1 (cytochrome P450 family 4 subfamily B member 1)
- GDF15 (growth differentiation factor 15)
- ADIPOQ (adiponectin, C1Q and collagen domain containing)
- HPGD (15-hydroxyprostaglandin dehydrogenase)
- F12 (coagulation factor XII)
- POLE2 (DNA polymerase epsilon 2, accessory subunit)
- GUCY1A1 (guanylate cyclase 1 soluble subunit alpha 1)
- PLIN1 (perilipin 1)
- TSPO (translocator protein)
- TLCD3A (TLC domain containing 3A)
- CKAP4 (cytoskeleton associated protein 4)
- MAL (mal, T cell differentiation protein (MAL blood group))
- NOP16 (NOP16 nucleolar protein)
- HOXC6 (homeobox C6)
- TSPYL5 (TSPY like 5)
- KLF2 (KLF transcription factor 2)
- MFAP4 (microfibril associated protein 4)
- PALMD (palmdelphin)
- CRABP1 (cellular retinoic acid binding protein 1)
- GATA3 (GATA binding protein 3)
- GALNT7 (polypeptide N-acetylgalactosaminyltransferase 7)
- LAMC1 (laminin subunit gamma 1)
- PDZRN3 (PDZ domain containing ring finger 3)
- SRPX (sushi repeat containing protein X-linked)
- ENO1 (enolase 1)
- FBLN5 (fibulin 5)
- ALDH1A3 (aldehyde dehydrogenase 1 family member A3)
- ACKR3 (atypical chemokine receptor 3)
- FABP5 (fatty acid binding protein 5)
- ALDH1A1 (aldehyde dehydrogenase 1 family member A1)
- G0S2 (G0/G1 switch 2)
- MB (myoglobin)
- TFF3 (trefoil factor 3)
- LMCD1 (LIM and cysteine rich domains 1)
- IGFBP5 (insulin like growth factor binding protein 5)
- SRPRB (SRP receptor subunit beta)
- CXCL14 (C-X-C motif chemokine ligand 14)
- AKAP1 (A-kinase anchoring protein 1)
- MYC (MYC proto-oncogene, bHLH transcription factor)
- LPAR1 (lysophosphatidic acid receptor 1)
- SORBS2 (sorbin and SH3 domain containing 2)
- GAL (galanin and GMAP prepropeptide)
- SPON2 (spondin 2)
- EFS (embryonal Fyn-associated substrate)
- MXRA5 (matrix remodeling associated 5)
- TMED3 (transmembrane p24 trafficking protein 3)
- GULP1 (GULP PTB domain containing engulfment adaptor 1)
- SRSF7 (serine and arginine rich splicing factor 7)
- NIBAN1 (niban apoptosis regulator 1)
